Organism: Homo sapiens
Source: Harmonizome dataset LINCS L1000 CMAP Signatures of Differentially Expressed Genes for Small Molecules
Set type: small molecule perturbation
Association: gene-small molecule associations by differential expression of gene following small molecule perturbation
Measurement: gene expression by L1000 assay

Increased expression (180):
MEIS1, HPGD, PDZK1IP1, PERP, CA12, SLC2A1, ABCA1, BNIP3L, SULF1, FGF9, CLU, GRN, KRT19, MKRN1, AKR1C1, GSTM3, CCNG2, ID2, HCAR3, EHD3, HMOX1, ASS1, C1RL, SELENOP, PGGHG,
RASSF2, VWA5A, KRT6A, 1060P11.3, PLCB1, TM7SF2, SEL1L3, AHNAK, VPS13C, EPHX1, GLUL, KRT13, CRABP2, KLHL24, EFNA1, SLC6A8, TENT5A, METRN, TSC22D3, C1S, AKR1C2, MME, CELF2, AHNAK2, RPL31,
IFITM1, PIK3C2B, RAB5B, GAA, SH3YL1, SELENBP1, OPTN, ACKR3, ATP2B4, TNFAIP2, P4HTM, TRIM29, ARL6IP5, ELF3, SLC35E2B, ST6GALNAC2, DEFB1, TXNIP, WFDC2, FBLN1, GM2A, ALDH5A1, UBXN4, CP, FOXO3,
KRT15, PDCD4, MAN2A1, KRT4, CBLB, LGALS3BP, RAB9A, NHERF1, H2BC12, BST2, GPNMB, MUC4, SYBU, SCNN1A, UST, CD55, CPT1A, FOLR1, PIK3R1, MXRA5, ALDH3A1, S100A14, LOC100272216, TRAPPC6A, STC1,
PLAAT4, ZMIZ1, PBXIP1, LCN2, PRSS8, SYNE2, CAPN1, CLDN7, ABHD4, SOD2, SOX4, SLC16A7, DDR1, CTSD, AOPEP, CYP4B1, MXI1, APOD, NUPR1, PPL, TRIM22, VAV3, DSP, GSN, SPINT1,
RALGDS, PTGES, YPEL5, BLVRB, TNFSF10, GPM6B, GSE1, C1R, SERPINF1, S100A4, TRIM16, NDRG1, PRDX2, PDGFD, MUC1, CHI3L1, IFI27, RARRES1, PRKAR2B, RND3, SLC34A2, PLPPR4, STS, STOM, DCN,
ORAI3, CSTA, SULT1A1, PNRC1, SCPEP1, GLRX, TP53I3, H2BC5, TRPS1, TMEM45A, LTBP1, HIGD2A, CFD, IDH1, C3, BTG1, H2AC25, HBB, VTCN1, H2AC6, S100A9, FXYD3, HSPB8, SLPI, FOXO4,
CFB, BCL6, RUNX1T1, GUSBP3, LAMP2

Decreased expression (174):
EFHD2, EIF4EBP1, FOSL1, PRIM1, FEN1, HBEGF, EIF2S1, HJURP, RFC5, DDAH1, SPAG5, TRIP13, POLE2, PTTG1, TYMS, NCAPG2, PSMC3IP, MKI67, HMGA2, TACC3, ASF1B, TTK, HAT1, CDC25A, NUSAP1,
PIMREG, MCM10, CENPN, SNRPB, LIPG, CENPM, PARP2, GINS2, PHLDA2, HMGA1, CSE1L, DDX39A, MCM3, AURKA, BRCA1, NOP56, RFC4, LBR, SMC4, MAD2L1, EXOSC8, KIF18B, PSAT1, IGF2BP3, GTSE1,
DONSON, RNASEH2A, MELK, CCNB2, SERPINE2, CDK1, LIG1, CDCA3, ASPM, THBS1, CCN1, BIRC5, KIF20A, CDC6, PBK, KIF15, USP1, UAP1, CDCA8, CXCL1, PHGDH, RFC2, COL4A2, NAV3, PRC1,
GINS1, ATAD2, NRG1, NFIB, IFRD2, RFC3, MYBPC1, MCM5, RAD51, TK1, NCAPH, ANPEP, UBE2C, PHLDA1, UPP1, NEIL3, SPRY2, NCAPG, SMTN, DUSP4, HMGB2, VRK1, RANBP1, SPC25, CENPF,
BUB1, PCLAF, MCM6, DEPDC1, NDC80, DTL, NPY, NEK2, EZH2, FANCG, ZWILCH, H4C3, FOXM1, KIF23, CDC20, TPX2, SRM, UBE2S, DBF4, LMNB1, APOBEC3B, RAD51AP1, KIF14, COTL1, IER3,
EMG1, CKS1B, KIF4A, CDC45, SUV39H1, AURKB, CCNA2, IGHM, ESPL1, SHCBP1, ENG, DNAJC9, STMN1, TSPAN8, MCM7, EXO1, RRM2, TIPIN, YKT6, FANCI, PLK1, HMMR, DOCK4, MCM4, TOP2A,
KIF11, CKS2, PCNA, CCNB1, STEAP1, CENPA, CENPU, MCM2, SNAP25, DTYMK, DKK1, TUBB4B, CCND1, DLGAP5, CDKN3, DUSP6, PLK4, TMPO, ZWINT, ANP32E, EREG, CEP55, RACGAP1, GAL

Gene set: BRD-A58767537_afatinib_MCF10A_24_h_1.11_um
